IQ 1_NCI-H661
Homo sapiens, Harmonizome dataset Tahoe Therapeutics Tahoe 100M Perturbation Atlas

IQ 1 perturbation in NCI-H661 cell line (Tahoe Therapeutics)

Set type: drug perturbation
Association: gene-drug perturbation associations by differential expression of gene following drug perturbation
Measurement: gene expression by RNA-seq

Increased expression (100):
- COL11A1 (collagen type XI alpha 1 chain)
- CALR (calreticulin)
- EEF2 (eukaryotic translation elongation factor 2)
- CDH6 (cadherin 6)
- ACTG1 (actin gamma 1)
- TMSB4X (thymosin beta 4 X-linked)
- FOXP2 (forkhead box P2)
- SPTBN1 (spectrin beta, non-erythrocytic 1)
- HDAC9 (histone deacetylase 9)
- SRRM2 (serine/arginine repetitive matrix 2)
- MKI67 (marker of proliferation Ki-67)
- OSBPL10 (oxysterol binding protein like 10)
- RPL3 (ribosomal protein L3)
- CCN2 (cellular communication network factor 2)
- RERE (arginine-glutamic acid dipeptide repeats)
- YBX1 (Y-box binding protein 1)
- PARD3B (par-3 family cell polarity regulator beta)
- APP (amyloid beta precursor protein)
- IGF2BP2 (insulin like growth factor 2 mRNA binding protein 2)
- NCOR2 (nuclear receptor corepressor 2)
- HSPA8 (heat shock protein family A (Hsp70) member 8)
- SUPT5H (SPT5 homolog, DSIF elongation factor subunit)
- RNF213 (ring finger protein 213)
- TPR (translocated promoter region, nuclear basket protein)
- NFE2L1 (NFE2 like bZIP transcription factor 1)
- TEX11 (testis expressed 11)
- FTH1 (ferritin heavy chain 1)
- PCDH7 (protocadherin 7)
- RIMS2 (regulating synaptic membrane exocytosis 2)
- MYH9 (myosin heavy chain 9)
- YWHAZ (tyrosine 3-monooxygenase/tryptophan 5-monooxygenase activation protein zeta)
- SF3B1 (splicing factor 3b subunit 1)
- DNMT1 (DNA methyltransferase 1)
- FOXG1 (forkhead box G1)
- TMED9 (transmembrane p24 trafficking protein 9)
- NCAPD2 (non-SMC condensin I complex subunit D2)
- NTM (neurotrimin)
- HS6ST2 (heparan sulfate 6-O-sulfotransferase 2)
- ZCCHC7 (zinc finger CCHC-type containing 7)
- TMEM165 (transmembrane protein 165)
- HSPA9 (heat shock protein family A (Hsp70) member 9)
- CALU (calumenin)
- SMYD3 (SET and MYND domain containing 3)
- FNDC3A (fibronectin type III domain containing 3A)
- SFTPA2 (surfactant protein A2)
- EIF4H (eukaryotic translation initiation factor 4H)
- HIVEP2 (HIVEP zinc finger 2)
- SF3A1 (splicing factor 3a subunit 1)
- EIF4B (eukaryotic translation initiation factor 4B)
- HSP90AA1 (heat shock protein 90 alpha family class A member 1)
- JAG1 (jagged canonical Notch ligand 1)
- DNAJC5 (DnaJ heat shock protein family (Hsp40) member C5)
- SPIRE1 (spire type actin nucleation factor 1)
- XRCC6 (X-ray repair cross complementing 6)
- MAPRE1 (microtubule associated protein RP/EB family member 1)
- MPRIP (myosin phosphatase Rho interacting protein)
- TOP2A (DNA topoisomerase II alpha)
- GPC4 (glypican 4)
- MAP4K4 (mitogen-activated protein kinase kinase kinase kinase 4)
- BNC2 (basonuclin zinc finger protein 2)
- PRPF8 (pre-mRNA processing factor 8)
- NSMCE2 (NSE2 SUMO ligase component of SMC5/6 complex)
- CCNY (cyclin Y)
- SUPT6H (SPT6 homolog, histone chaperone and transcription elongation factor)
- WWOX (WW domain containing oxidoreductase)
- EEF1G (eukaryotic translation elongation factor 1 gamma)
- ADM (adrenomedullin)
- SMAD3 (SMAD family member 3)
- ZNF148 (zinc finger protein 148)
- NUDC (nuclear distribution C, dynein complex regulator)
- RABGAP1L (RAB GTPase activating protein 1 like)
- GPR141 (G protein-coupled receptor 141)
- ENAH (ENAH actin regulator)
- SFPQ (splicing factor proline and glutamine rich)
- BLCAP (BLCAP apoptosis inducing factor)
- CENPF (centromere protein F)
- FOXN3 (forkhead box N3)
- ATAD2 (ATPase family AAA domain containing 2)
- POLR2B (RNA polymerase II subunit B)
- PTPRM (protein tyrosine phosphatase receptor type M)
- FLNA (filamin A)
- SAMD4A (sterile alpha motif domain containing 4A)
- PRKDC (protein kinase, DNA-activated, catalytic subunit)
- PKP4 (plakophilin 4)
- SUPT16H (SPT16 homolog, facilitates chromatin remodeling subunit)
- KIF5B (kinesin family member 5B)
- NR2F1 (nuclear receptor subfamily 2 group F member 1)
- NELL2 (neural EGFL like 2)
- RACGAP1 (Rac GTPase activating protein 1)
- ZNF91 (zinc finger protein 91)
- TCF7L2 (transcription factor 7 like 2)
- NONO (non-POU domain containing octamer binding)
- ADAM9 (ADAM metallopeptidase domain 9)
- HYOU1 (hypoxia up-regulated 1)
- MYH10 (myosin heavy chain 10)
- SNX6 (sorting nexin 6)
- NOTCH2 (notch receptor 2)
- HUWE1 (HECT, UBA and WWE domain containing E3 ubiquitin protein ligase 1)
- DDX39B (DExD-box helicase 39B)
- KIF13A (kinesin family member 13A)

Decreased expression (100):
VIM, HSPA5, GPC3, PCLO, PTMA, CDH10, TMSB10, BACH2, CTNNA3, PFN1, PCDH9, RPLP1, BAZ1A, GAPDH, PDE4D, SPAG9, MRPS30, PHIP, HSPD1, PGAP1, SRP54, NAP1L1, RPS6, SORBS2, CITED2,
TNRC6B, PABPC1, GNAS, ZNF292, TSC22D2, SEMA3A, ANKRD33B, TRIO, COL1A2, MAP4, ALDH1A1, PPP1R12A, HMGB1, YES1, NOP58, HSPB1, ROBO1, PDS5A, RPS16, FBXO11, PGK1, LHFPL6, ROBO2, MYL12B, CTNNA2,
TAX1BP1, IRF2BP2, HMGA1, CXADR, RYBP, CHD1, RPL37, RTN3, PTGES3, SSR3, H1-0, SCD, RPL19, LOC112694756, USP53, ABI2, PDIA3, RAI1, RSRC2, KLHL5, NRXN1, PLPP1, BMPR2, NFE2L2, RPS24,
MPG, NKTR, CANX, LRRN3, PLEKHA5, ZNF217, S100A10, RPLP0, RPS21, RPL35A, CDC73, AKAP13, RAB7A, SLC38A2, ZC3H15, YWHAB, BMPR1A, RPL11, TCEA1, RPL34, ZNF385D, RPLP2, UBE2H, SEPTIN7, RABGEF1
